# 4-Methylhistamine

Organism: Homo sapiens
Source: Harmonizome dataset DeepCoverMOA Drug Mechanisms of Action
Set type: drug perturbation
Association: gene-small molecule associations by differential expression of gene following small molecule perturbation
Measurement: protein expression by mass spectrometry

An aralkylamino compound that is histamine bearing a methyl substituent at the 5 position on the ring. (Chemical Entities of Biological Interest Ontology, CHEBI_74760)

High expression (100):
- KSR2 (kinase suppressor of ras 2)
- MYH7B (myosin heavy chain 7B)
- MARCHF7 (membrane associated ring-CH-type finger 7)
- MYO7B (myosin VIIB)
- SHANK3 (SH3 and multiple ankyrin repeat domains 3)
- SAMTOR (S-adenosylmethionine sensor upstream of mTORC1)
- ADCY10 (adenylate cyclase 10)
- ALDH1L2 (aldehyde dehydrogenase 1 family member L2)
- DNAH2 (dynein axonemal heavy chain 2)
- TRIM39 (tripartite motif containing 39)
- LRRC7 (leucine rich repeat containing 7)
- C12orf60 (chromosome 12 open reading frame 60)
- RASA2 (RAS p21 protein activator 2)
- CDC14A (cell division cycle 14A)
- ZSCAN26 (zinc finger and SCAN domain containing 26)
- ATP2C2 (ATPase secretory pathway Ca2+ transporting 2)
- LARP6 (La ribonucleoprotein 6, translational regulator)
- NR1D2 (nuclear receptor subfamily 1 group D member 2)
- DENND5A (DENN domain containing 5A)
- SP110 (SP110 nuclear body protein)
- NOLC1 (nucleolar and coiled-body phosphoprotein 1)
- LRRK2 (leucine rich repeat kinase 2)
- LSM10 (LSM10, U7 small nuclear RNA associated)
- CCDC117 (coiled-coil domain containing 117)
- TTN (titin)
- C8orf76 (chromosome 8 open reading frame 76)
- LMO4 (LIM domain only 4)
- OSER1 (oxidative stress responsive serine rich 1)
- USP45 (ubiquitin specific peptidase 45)
- SEMA4F (ssemaphorin 4F)
- ZNF362 (zinc finger protein 362)
- SYDE1 (synapse defective Rho GTPase activating protein 1)
- ADM (adrenomedullin)
- KLF2 (KLF transcription factor 2)
- C6orf47 (chromosome 6 open reading frame 47)
- RAP2C (RAP2C, member of RAS oncogene family)
- RAPGEF5 (Rap guanine nucleotide exchange factor 5)
- RWDD2A (RWD domain containing 2A)
- NFKBIE (NFKB inhibitor epsilon)
- IL6ST (interleukin 6 cytokine family signal transducer)
- RNF6 (ring finger protein 6)
- VMA12 (vacuolar ATPase assembly factor VMA12)
- TTYH3 (tweety family member 3)
- LEPROTL1 (leptin receptor overlapping transcript like 1)
- ATXN2 (ataxin 2)
- RAD52 (RAD52 DNA repair protein)
- TIMM8A (translocase of inner mitochondrial membrane 8A)
- RNF187 (ring finger protein 187)
- KIAA0825 (KIAA0825)
- MYNN (myoneurin)
- PLD6 (phospholipase D family member 6)
- EXT1 (exostosin glycosyltransferase 1)
- KLK10 (kallikrein related peptidase 10)
- FBXL2 (F-box and leucine rich repeat protein 2)
- MPDZ (multiple PDZ domain crumbs cell polarity complex component)
- SLC11A2 (solute carrier family 11 member 2)
- MCPH1 (microcephalin 1)
- ERC2 (ELKS/RAB6-interacting/CAST family member 2)
- ALDOA (aldolase, fructose-bisphosphate A)
- NAP1L1 (nucleosome assembly protein 1 like 1)
- MYL3 (myosin light chain 3)
- BPTF (bromodomain PHD finger transcription factor)
- RAB12 (RAB12, member RAS oncogene family)
- FAT3 (FAT atypical cadherin 3)
- VASN (vasorin)
- ZNF485 (zinc finger protein 485)
- SLC39A4 (solute carrier family 39 member 4)
- CACNB3 (calcium voltage-gated channel auxiliary subunit beta 3)
- EPB41L1 (erythrocyte membrane protein band 4.1 like 1)
- PARPBP (PARP1 binding protein)
- YOD1 (YOD1 deubiquitinase)
- DENND3 (DENN domain containing 3)
- PKHD1L1 (PKHD1 like 1)
- GALNT18 (polypeptide N-acetylgalactosaminyltransferase 18)
- SYTL3 (synaptotagmin like 3)
- ZFP30 (ZFP30 zinc finger protein)
- ARL6IP6 (ARF like GTPase 6 interacting protein 6)
- METTL25 (methyltransferase like 25)
- RAB36 (RAB36, member RAS oncogene family)
- ZNF675 (zinc finger protein 675)
- MAGEA12 (MAGE family member A12)
- ZFP36L1 (ZFP36 like 1 zinc finger CCCH-type)
- TMEM222 (transmembrane protein 222)
- PER2 (period circadian regulator 2)
- B4GALT5 (beta-1,4-galactosyltransferase 5)
- PPP1R14C (protein phosphatase 1 regulatory inhibitor subunit 14C)
- TULP4 (TUB like protein 4)
- NR1H2 (nuclear receptor subfamily 1 group H member 2)
- EIF3C (eukaryotic translation initiation factor 3 subunit C)
- KCTD12 (potassium channel tetramerization domain containing 12)
- CALU (calumenin)
- TMEM39B (transmembrane protein 39B)
- AGAP2 (ArfGAP with GTPase domain, ankyrin repeat and PH domain 2)
- DMD (dystrophin)
- NFE2L3 (NFE2 like bZIP transcription factor 3)
- STK17B (serine/threonine kinase 17b)
- DDX46 (DEAD-box helicase 46)
- CROCC2 (ciliary rootlet coiled-coil, rootletin family member 2)
- TUBAL3 (tubulin alpha like 3)
- TRMO (tRNA methyltransferase O)

Low expression (99):
- FGFBP1 (fibroblast growth factor binding protein 1)
- PPP2R5B (protein phosphatase 2 regulatory subunit B'beta)
- GGACT (gamma-glutamylamine cyclotransferase)
- PTMS (parathymosin)
- SLC38A12 (solute carrier family 38 member 12)
- SMO (smoothened, frizzled class receptor)
- CALHM2 (calcium homeostasis modulator family member 2)
- DNAH14 (dynein axonemal heavy chain 14)
- DNAH6 (dynein axonemal heavy chain 6)
- TLL2 (tolloid like 2)
- BBS1 (Bardet-Biedl syndrome 1)
- MSRB2 (methionine sulfoxide reductase B2)
- ARHGEF28 (Rho guanine nucleotide exchange factor 28)
- ZNF526 (zinc finger protein 526)
- GON7 (GON7 subunit of KEOPS complex)
- RELT (RELT TNF receptor)
- DHRS2 (dehydrogenase/reductase 2)
- XRCC2 (X-ray repair cross complementing 2)
- LANCL3 (LanC like family member 3)
- NRBF2 (nuclear receptor binding factor 2)
- B3GALT6 (beta-1,3-galactosyltransferase 6)
- REX1BD (required for excision 1-B domain containing)
- TBC1D13 (TBC1 domain family member 13)
- MOSPD3 (motile sperm domain containing 3)
- ANKEF1 (ankyrin repeat and EF-hand domain containing 1)
- RCAN1 (regulator of calcineurin 1)
- SEMA3C (semaphorin 3C)
- SARDH (sarcosine dehydrogenase)
- CSRNP1 (cysteine and serine rich nuclear protein 1)
- SIDT2 (SID1 transmembrane family member 2)
- FGFR2 (fibroblast growth factor receptor 2)
- RHBDD1 (rhomboid domain containing 1)
- GNB5 (G protein subunit beta 5)
- AASS (aminoadipate-semialdehyde synthase)
- KLHDC10 (kelch domain containing 10)
- NTAQ1 (N-terminal glutamine amidase 1)
- ZBTB4 (zinc finger and BTB domain containing 4)
- AMACR (alpha-methylacyl-CoA racemase)
- LMX1B (LIM homeobox transcription factor 1 beta)
- SHPRH (SNF2 histone linker PHD RING helicase)
- PLK4 (polo like kinase 4)
- ZBED6 (zinc finger BED-type containing 6)
- TCEAL8 (transcription elongation factor A like 8)
- ZNF226 (zinc finger protein 226)
- TPST1 (tyrosylprotein sulfotransferase 1)
- CLN3 (CLN3 lysosomal/endosomal transmembrane protein, battenin)
- TIMM10B (translocase of inner mitochondrial membrane 10B)
- ARHGEF3 (Rho guanine nucleotide exchange factor 3)
- BICRA (BRD4 interacting chromatin remodeling complex associated protein)
- B3GNT3 (UDP-GlcNAc:betaGal beta-1,3-N-acetylglucosaminyltransferase 3)
- ZNF57 (zinc finger protein 57)
- ZNF552 (zinc finger protein 552)
- CTHRC1 (collagen triple helix repeat containing 1)
- PKD2 (polycystin 2, transient receptor potential cation channel)
- QTGAL (queuosine-tRNA galactosyltransferase)
- ZKSCAN3 (zinc finger with KRAB and SCAN domains 3)
- KLHL22 (kelch like family member 22)
- ZNF101 (zinc finger protein 101)
- BLOC1S3 (biogenesis of lysosomal organelles complex 1 subunit 3)
- VWDE (von Willebrand factor D and EGF domains)
- UNC80 (unc-80 subunit of NALCN channel complex)
- ADI1 (acireductone dioxygenase 1)
- DAP (death associated protein)
- RUBCN (rubicon autophagy regulator)
- ADCK1 (aarF domain containing kinase 1)
- TMEM231 (transmembrane protein 231)
- COQ9 (coenzyme Q9)
- ERMARD (ER membrane associated RNA degradation)
- HAUS7 (HAUS augmin like complex subunit 7)
- PPP1R3D (protein phosphatase 1 regulatory subunit 3D)
- SNX19 (sorting nexin 19)
- FOSB (FosB proto-oncogene, AP-1 transcription factor subunit)
- DAPK2 (death associated protein kinase 2)
- GTF2A1 (general transcription factor IIA subunit 1)
- TNK2 (tyrosine kinase non receptor 2)
- IER2 (immediate early response 2)
- CCDC158 (coiled-coil domain containing 158)
- IFI30 (IFI30 lysosomal thiol reductase)
- TMEM59 (transmembrane protein 59)
- CSNK1G1 (casein kinase 1 gamma 1)
- MYO15B (myosin XVB)
- ZNF428 (zinc finger protein 428)
- CDS2 (CDP-diacylglycerol synthase 2)
- HYKK (hydroxylysine kinase)
- MAPKBP1 (mitogen-activated protein kinase binding protein 1)
- ATG2A (autophagy related 2A)
- CNST (consortin, connexin sorting protein)
- AGPAT4 (1-acylglycerol-3-phosphate O-acyltransferase 4)
- FUCA1 (alpha-L-fucosidase 1)
- USP48 (ubiquitin specific peptidase 48)
- FOXC1 (forkhead box C1)
- ZMYND19 (zinc finger MYND-type containing 19)
- BSDC1 (BSD domain containing 1)
- DTX2 (deltex E3 ubiquitin ligase 2)
- CDC45 (cell division cycle 45)
- LAMA5 (laminin subunit alpha 5)
- ACTN3 (actinin alpha 3)
- BEND7 (BEN domain containing 7)
- DDT (D-dopachrome tautomerase)

Link: https://pubchem.ncbi.nlm.nih.gov/compound/37463
